Organism: Homo sapiens
Source: Harmonizome dataset CM4AI KOLF21J CRISPRi Gene Perturbation Atlas
Set type: gene perturbation
Association: gene-gene perturbation associations by differential expression of gene A following perturbation of gene B
Measurement: gene expression by RNA-seq

Increased expression (413):
CC2D2B, CCDC63, CCNB3, HES3, MBLAC1, PCDHB4, RAX, DCAF4L1, NXPH3, VSTM2A, RCSD1, KCNJ3, ADH1C, MUSK, TCL1B, SLC16A8, SYCP3, SLC15A5, SLC22A13, PTH2, BTK, SCGB3A1, C1orf53, SLC5A8, SLC6A1,
PARP9, FGF23, TNFRSF13C, PDE6C, INHBA, ZNF492, GIP, LRRC8E, TMEM176B, PPBP, BSND, MTDH, NPPC, ADGRE3, A4GALT, SLC26A7, SIX1, DSPP, RASSF6, TRPC5OS, ADH6, DIO1, MMP28, STOML1, C1R,
BRICD5, GRP, CYP27B1, MYL3, GRM6, TSHR, PFKFB1, CCDC83, TECTA, SLC22A9, TNFSF4, RNF39, NPIPA7, NUDT17, C3orf22, ADAMTSL2, BRINP3, SLC5A11, ARHGEF15, ALPK2, FBXO6, ADAD2, PCDH9, TDRD9, MGARP,
SPDYE11, ANKK1, C16orf86, KIAA2012, UBA7, LCN15, SHISA7, MS4A15, GPR20, FOXL2, XKR3, MYZAP, CYP2C8, BATF3, PLCZ1, FMO3, STX11, DPP4, PLN, CSGALNACT1, ABCC11, TMPRSS6, DOK1, DOK7, TMEM196,
ASB9, NHLH1, NBPF14, WDR64, NEURL3, LDB3, MYH3, MUCL3, TMEM272, CFAP90, ACP7, C17orf113, LINC02762, STRIT1, DNAAF19, UBE2L5, INSYN2B, CATSPERZ, UNC93A, NECTIN4, H4C1, CRYZL2P-SEC16B, LOC112694756, MAB21L4, HJV,
DUSP29, OR9H1, ZNF853, IL15RA, POMC, PRB4, C5orf58, CFAP99, CCDC17, STAR, ZBTB16, PCDHA7, CAPN14, COX7A1, NTRK2, GOSR1, ARHGDIG, SPDYE6, KLK1, CPED1, OR2A5, EFHB, SERTAD4, PYDC1, TMEM179,
S100G, BARX2, ALG10B, LTF, CSF1, STAC3, SPATC1, SPDYC, SPDYE17, MYOG, EDAR, FAM43B, FAM78A, C1orf162, NHLRC1, TLR5, KLRF1, SEMA3G, KCND1, SMYD2, HMGCS2, ADAM2, GOLGA6B, CAMK2A, ZNF540,
TIGD3, CYP2A6, DXO, F2RL1, CDH19, CSRNP1, XK, CRHR1, PCDHGA2, FAM209B, GABRR3, TRIM50, CDH15, CPSF4L, BTNL8, LRRC45, ATP6V0A4, NACA2, PCDHGB2, C22orf15, STAB1, DCAF12L1, NGFR, LRRC43, GFI1B,
BTNL2, KLHL1, CST6, EXTL1, LCNL1, GRIN1, CLIC5, KRTAP5-11, RUMY3, SEC14L3, PCDH19, FAM151A, ABI3, KCNA3, NAT1, INSL6, KLHL10, GFY, NMBR, SP140L, LRRN4, PTCH2, DMRTB1, DLEC1, SLC36A2,
GJC2, NPM2, FBXO15, CEND1, MOG, PLCD4, BEAN1, SERPINI2, ZC3H11D, ARFRP1, ILDR1, SLC31A2, EGR2, FBXO40, ARHGEF37, SPEF2, CTRB1, SDS, DLX2, TPTE2, KIFC2, GDPD5, PDCD1LG2, HTR1B, CHST5,
FGF18, TRAF3IP3, SP100, IFITM10, VPREB3, PLGLB2, ANXA1, LKAAEAR1, ALOX15B, PADI4, PADI2, R3HDML, IRX5, GALNT5, EPX, MMP3, FUT6, TNMD, KCNJ10, IL33, ASAH2, POTEJ, ZBED6, ALLC, NRBP2,
GGN, FOXP3, RUFY4, ACSM1, BOLL, CHTF8, DMBT1, FCN3, KIF4B, MAFK, DNAH1, MADCAM1, ZNF385C, PSD4, PARP15, NAP1L5, KMO, NME2, MFN1, ART5, FAAP24, ZNF527, PAM16, HSPE1, MIMS1,
POU3F1, PSMC4, CCDC172, DRC9, ZPR1, DNAJC21, ANAPC16, SPAG5, ZNF623, PSMB6, STX12, SCOC, PITPNM2, GLI4, ARHGAP30, MAPK8IP1, PLCH1, PLA2G12A, ECI1, FTSJ3, SHF, S100A10, SLC1A1, HPS6, CEP19,
ZNF749, SLC12A9, DENND6B, ABCB4, RASGEF1C, SCYL1, ZNF74, SLC9A8, XPC, PTGES2, PEX5L, SSR2, ILRUN, LIPE, LIPA, NICOL1, NDUFAF6, SNX30, CALB1, SASH1, PDE12, NUDT19, PTMA, CHMP3, SENP6,
TAF2, UBE2E2, ISCA1, INF2, DOCK10, CBX7, PLAC8, WNT5A, SLC22A4, CRYBB1, CCDC74B, TGFBI, LTC4S, SPATA45, SOD3, SLC4A9, PIWIL4, NBPF10, MAOB, SMTNL1, ALDH1A3, ACOT7, MFAP1, ACOT11, HEXB,
PITPNM3, ATP5F1E, ZNF143, KCNH2, SLC7A5, SLC25A16, TMSB10, SNX27, MRPL55, MORN2, DNM2, CABYR, RBM22, MRPL28, TIMCC, CLIC1, H3C6, AFF1, DIP2A, GID8, TAF1B, GARIN5A, FZD7, CTSB, PRDX1,
B3GAT1, KCNV2, KDM7A, PFDN6, UXS1, MED28, GINM1, DACH1, DYRK1B, HEBP2, BIVM, GBF1, ANKS1B

Decreased expression (158):
PNMT, TMEM167B, TCEANC, INAFM1, CXCR5, TOP2A, MIEF2, ADAM8, DDR2, OSCAR, CCDC183, ZIC1, KCNJ2, PLXDC1, THAP10, ZC3H11A, CFAP74, TOMM40L, ZBTB47, ECE2, TCP11L2, SAP25, CASR, NR4A2, FBXO24,
LGR5, MAP1LC3B2, ADGRG3, ZNF653, FAM194C, CA9, RAMAC, DEUP1, INSYN1, OR52N2, NEURL2, ASB6, SYN1, NTF3, JPH2, MANSC4, CD200R1, TBC1D9, KCNE5, COPRS, KREMEN1, SLC43A1, TNFSF11, PTPN3, BMP7,
LACTB2, POP4, LRPPRC, ZBTB8B, ACP2, IQCK, GRAMD4, FLRT1, CPSF1, FAM131A, SIN3A, CTDSP1, ZNF226, NDUFC1, PANK2, FMN1, SMC2, NCK1, SIPA1L3, HSPD1, ATG14, ENO2, DDX3X, PALD1, IER5,
WSCD2, ABCG2, YTHDF3, LRP3, ZSCAN25, SPINK8, CGN, SSX2IP, KDM3B, CCKBR, C11orf68, IKBKG, TRANK1, FGFR3, METTL24, HEMK2, PLAGL1, C11orf98, SPTBN1, ASNSD1, GSTK1, FBXL19, DLG5, NUBP1, MTUS1,
TIMMDC1, MPDU1, BORCS7, H3-3A, EPS8L1, RFC4, JMJD6, GPX7, CACNB1, C6orf47, ANKRD36C, FOXN2, LAMA3, S100A4, IFI30, U2AF1, PPP3CA, LIN9, NEK2, PRKAR1A, SOS2, USP20, NANOG, PC, MAPK6,
GYPC, CLPTM1L, NUTF2, SMAD3, RBM10, KIF20A, SGK3, PKNOX1, TRAPPC2B, SLC25A27, MED16, ENC1, BBIP1, ASTN1, LSAMP, DTNA, LRRC7, ZNF277, CCNG2, PARG, TYW1, SDC3, SLX9, GRHPR, ZBTB7B,
CTU1, TAGLN2, CCDC47, FCF1, MISFA, PTPMT1, ZFP64, DCUN1D2

Gene set: PLEKHA3
pleckstrin homology domain containing, family A (phosphoinositide binding specific) member 3.  (NCBI Entrez Gene Database, 65977)
